Organism: Homo sapiens
Source: Enrichr library L1000 Kinase and GPCR Perturbations
Set type: genes differentially expressed after knockdown, knockout, mutation or overexpression of the named gene
Resource: https://clue.io/

Up-regulated or higher (300):
CACNA1I SARDH MYF5 EFNA2 KCNV2 ADAMTS7 PAPOLG ELAVL3 RFX3 MPPED1 ZNF484 KIAA1614 ZNF771 SQSTM1 GPR135 DYRK1B CDH15 FGF21 GNPDA1 KCNQ1DN COPE GNAT1 SLC2A4 RGS7 C13ORF41
RPL37 CFAP410 FABP2 OR3A2 CDH9 EXOSC5 CHRNE MEF2D ZBTB7B RAB40A IQCC AVP PLEC KCNC2 HTR1E LRRN2 SETD1A SOX14 BORCS6 THPO CD3G HES2 C3orf36 MKRN7P GOLGA8G
SOX15 REPS1 MYBBP1A GPATCH8 ZNF696 TRBC2 CHRNA4 BPNT1 TAOK2 KNL1 OR2J2 CT62 TONSL P2RX2 LOC399904 LINC00837 LCOR ZNF358 SLITRK2 CABP2 DDX4 CAB39L SIGLEC8 NYX DCAF13
ZFPL1 ABCC8 CCDC82 PPIAL4A CCDC121 TBX6 CHRD NPHP1 CES1P1 PURG TBX1 CCDC134 DDX25 DYM NR5A1 PHYHIP GP1BB GPATCH3 ALKBH4 NUDT7 ZXDB TAS2R7 FUT9 SCAND2P RPL41
OPRD1 B9D2 ZNF197 FBXO4 MAPK8IP2 HCN2 ZSCAN9 TTC38 PITX3 CRHR1 MTHFD2 DRD3 TACR2 HIF3A POU6F2 REEP2 MAGEB4 CGRRF1 RAVER2 ZNF37BP TMEM121 NDUFAF5 AP4E1 GRIK4 SSTR3
ASIC3 CRYBA4 ATF7 AARS1 TCL6 LOC100507284 MYL10 POU2F2 PKN2 CTAGE11P SIX5 MYO1C KDM5B ZSWIM8 GFER SIX6 HPCAL4 PHF21A CAPN11 ADRA1A MAPK4 SAA3P DVL2 RPL13A CELF3
LTB4R2 HGC6.3 MAGEL2 MAP2K5 HCRTR1 GPR25 GPR162 KCNJ5 NEUROG3 APC2 ACTL7B ZBTB22 ASTN1 OCLM AGAP2 CNPY4 FLJ11710 SMG7-AS1 PRKACG VIPR2 STAP2 TAS2R13 ASMT GAST AVPR2
ADRA2C FNDC8 PDX1 PCYT1B CDH20 BCL2 FOLR3 LFNG NOL10 FAM110D PAPOLB TAS2R8 RNMT TLE6 NOX5 ZNF79 AMN BOK NEU1 GAPDH PTPRS CRX TACR1 ATG4B PPP4R4
RBMXL2 NEU2 GPX5 THRA IFT20 VPS50 ZNF493 PHLPP1 HTR6 TMEM238L H2AC15 DLG4 ZFTRAF1 NCOR2 MYO7A GIPR FZD9 VAC14 ULBP1 COL19A1 PPIL6 LOC79999 PSMD4 TBC1D29P KCNA4
TRIM17 MASP1 S1PR2 KRT16 MYO7B TPT1P8 CACNA1C EXTL1 RCE1 IGFALS KRT32 DCAKD IPO4 FOXO4 RNF17 MLXIPL PGK2 BRSK2 GUCY2F IFNA2 PDGFB HRH2 DNAJC4 PDIA2 EVX1
DTX3 TAS2R9 FUT7 WNT2B ATF5 CPLX2 SMIM2 ZBP1 ANO2 TBKBP1 ENTPD2 VRTN DCAF8 OR2H2 CADM4 FBXL8 VSX1 CRACDL KCNH6 NTN3 NEURL1 SERPIND1 SLC38A3 SYP NRIP2
ATXN2L IGH TNXB FMNL1 TPT1 MERTK CACNA1B SP3P MYOG SCN2B CENPO ADGRD2 MSI1 NRBP1 PRO2012 DLL3 PPAN KLF17P1 GRK1 PSD SLC16A8 TMEM59L LPAR4 SLC9A5 EDDM3A

Down-regulated or lower (300):
ABHD18 ACTG1 ACYP1 ADAM5 ADCY1 ADPRH ADRB1 AGER AKIRIN2-AS1 ANGPT4 API5 ARHGAP1 ARHGEF5 ASMTL-AS1 ATG3 ATP5PF ATP5PO ATP6V0A2 ATXN3L ATXN7L1 AVPR1B BACE1 BCAP29 BIRC5 BNIP1
BPY2 BRCA1 BTG4 BUB1 C8B CA5BP1 CACNG4 CALU CASR CBL CCDC7 CCNA2 CCR4 CD58 CDC5L CDKL2 CERNA1 CFAP74 CHAF1A CHAF1B CHRNB3 CIB2 CLEC4M COX10 CPAP
CRHR2 CRKL CST8 CTDSPL CTNNA3 CTSD CYP2F1 CYP2U1 DCHS2 DDX11 DENND2D DIAPH2-AS1 DNAH3 DNAJC16 DNASE1 DRP2 DYRK1A E2F1 EDA2R EEF1A1 EFCAB14 EFR3B EGFR ELF2 ENOPH1
ERCC8 ERLIN2 EXTL3 F2RL3 FAM131B FANCC FBXO40 FES FEV FNTB FOXN3-AS2 GDAP2 GEMIN7 GGPS1 GJB3 GML GNAI3 GNAS GNAT2 GOSR2 GP6 GPR107 GPR52 GPR75 GRB7
GTSE1 HADH HECW1 HEMK1 HFE HGH1 HHLA1 HIVEP3 HK1 HOXC5 HR44 HROB HSD17B10 HTR1D HTR1F HYAL3 ICMT IFT25 IGHG1 IL19 INCENP INPP1 INVS IQGAP1 ITGB1
ITIH4 JPT2 KCNB2 KCND1 KIR3DX1 KITLG KLHL22 KMT2D KRT38 KRT83 KRTAP5-8 LAMA4 LECT2 LENEP LGALS14 LHCGR LINC01558 LMCD1 LOC100130331 LOC100131510 LOC389906 LPAL2 LPGAT1 LRRC41 LSM5
LY6G6E LYZL6 MAP3K19 MAS1 MBTPS2 MCPH1 MMP27 MPL MRM2 MRPL44 MTNR1A MTNR1B MXD3 MYEF2 MYH15 NCAPH2 NFYA NPAS2 NPY2R NPY6RP NSD3 NSDHL NUDT13 NUP160 OPA1
OPRM1 OR1A1 OR1F1 OR2C1 OR5I1 OSGEP P2RY1 PAK2 PAQR4 PAX2 PAX3 PCDHA2 PCMT1 PCNX2 PCYT1A PEX5L PGLYRP4 PGRMC1 PHF2 PHKA2 PIGK PIWIL2 PLAC4 PLEKHA8P1 PLK4
PLOD3 PPBPP2 PPIA PPP2R5A PRDM16 PRDM5 PRKAR2A PRKN PRO2964 PRR34 PRSS22 RAD51 RBBP9 RBMS3 RCAN3 RECK RGCC RHO RNGTT ROCK1 RPS2 RPS2P45 RRM2 RRP8 RUNX2
RXYLT1 S100A13 S100A6 SBSPON SCN10A SDC1 SEC14L3 SERTAD2 SGCD SH2D3A SHBG SLC15A1 SLC18A1 SLC22A14 SLC26A4 SLC30A5 SLC35F2 SLC39A9 SLC67A2 SLC75A1 SLC7A10 SLCO1A2 SMAD5-AS1 SMC4 SNTB2
SNX19 SP1 SPDEF SPN SPTBN1 ST14 ST8SIA2 STRAP STS STX4 SYPL1 TAPT1 TBL1Y TDP1 TFDP1 TFDP3 TIMM9 TLR6 TLX2 TM2D1 TMCO1 TMEM143 TMEM50A TMEM97 TMLHE
TMOD2 TNPO3 TOPBP1 TRAIP TROAP TTC21B TUB UBA6 UBE2D2 USP12 VAPB WDR1 WDR4 XYLT2 YES1 ZBED4 ZBTB6 ZDHHC3 ZKSCAN1 ZNF41 ZNF442 ZNF460 ZNF695 ZNF816 ZW10

Set: RAF1 knockdown 96h HT29
